Organism: Homo sapiens
Source: Enrichr library LINCS L1000 Chem Pert Consensus Sigs
Set type: genes differentially expressed after treatment with a drug or compound
Resource: https://maayanlab.cloud/sigcom-lincs/#/Download

Up-regulated or higher (248):
ABCD3, ABHD17A, ACTB, ADAMTS1, ADIPOR1, ADIRF, AGAP1, ANO3, ANPEP, ARL3, ARL6IP1, ARPP21, ATP11B, B2M, B3GNT2, BAALC, BARD1, BBS1, BCAT1, BPHL, BZW1, C1QTNF3, CA12, CAPRIN1, CASP10,
CD164, CD34, CD53, CD69, CD99, CDC20, CDCA4, CDH1, CEP57, CETN2, CHCHD2, CHSY1, CKS2, CLDND1, CLIC1, CLINT1, CMC2, CNIH4, COL3A1, COL6A2, CRABP2, CREB1, CRIP2, CRLF1, CXCL14,
CYBRD1, CYP3A4, DCPH1, DCTN3, DEFA5, DEFA6, DEFB1, DHRS2, DMBT1, DNM1L, DPM1, DPYD, DYNLT1, ECI2, EGR3, EIF4A3, ELOC, EMC3, EMP1, EMP2, ERGIC2, EXOC5, EYA1, F2RL1, FABP5,
FAM8A1, FAR2, FBXL5, FGF13, FKBP1B, FOXF1, FOXG1, GABARAPL2, GABRA2, GALNT1, GDE1, GEM, GGH, GIMAP5, GINS1, GJA1, GLO1, GLUL, GNAI1, GNAS, GOLGA7, GPR88, GPX7, GUCY1B1, GUK1,
HAND1, HAT1, HDGFL3, HIPK3, HLA-DQA1, HMGB3, HOPX, HOXA10, HPCA, HPSE, HSBP1, HSPA13, ICAM3, ID3, IFITM1, IFT25, IGFBP2, IL13RA2, IL6ST, INPP5A, ISL1, ITM2A, ITM2C, IVNS1ABP, JAM3,
JCHAIN, JPT1, KCTD5, KIAA0753, KRCC1, KRT1, LAMC1, LAMP2, LEF1, LPAR6, LYPD1, MAB21L2, MAN1A1, MDFIC, MEIS2, MEOX2, MFAP4, MGST3, MLF1, MMD, MN1, MPC2, MPP1, MPZL2, MSX1,
MXRA7, NDUFB6, NDUFB8, NID1, NPY, NRGN, NTAN1, ODAM, OLFM4, OSBPL8, PCK1, PCP4, PDE3B, PDZRN3, PENK, PEX3, PIN1, PLAT, PLIN2, POLR2K, POP4, PRC1, PRKCB, PROM1, PRSS3,
PSMA6, PSMD10, RAB5C, RANBP9, RASGRP1, RBPMS, REEP5, REG1A, REG1B, REG3A, RER1, RNASE1, ROCK1, RPA3, RPS5, S100A14, S100A8, SAR1B, SCAMP1, SCML1, SCYL2, SDC2, SELENOW, SERPINB2, SERPINI1,
SIVA1, SLC25A14, SMAD7, SNRPB, SNRPD2, SNRPG, SPINK1, SPRR1B, SSR1, SST, STK26, SV2C, TAC1, TAF9B, TFPI2, THBS1, TIMP3, TLR4, TMEM126B, TMEM14B, TMEM47, TMOD1, TMSB15A, TPX2, TRAM1,
TSEN2, TSPAN13, TSPAN6, TUBA1A, TUBB, TUBB2A, TUBB3, UAP1, UBE2S, UBL5, UBR7, UCHL1, VAMP7, VKORC1, VPS35, VRK1, WDTC1, XRCC5, YWHAZ, ZNF217, ZNF586, ZNF587, ZSCAN18

Down-regulated or lower (243):
ABCG2, ABLIM1, ADAM28, ADGRE5, ADO, AGRN, AIM2, AKAP7, AKR1B1, ALDH1A1, ALDH5A1, ANOS1, ANXA3, ARID1A, ASB13, ASNS, ATP1A2, AZU1, BABAM2, BASP1, BCAS1, BCAS3, BGN, BHLHE41, BIK,
BLNK, BMP7, C1QA, CA10, CADPS2, CAMK2N1, CCN2, CCN3, CD38, CD40, CD79A, CDK14, CDK18, CDKN1A, CDKN2A, CHAC1, CHGB, CIAO3, CLCN4, CLIP2, CNOT4, COBL, COG7, COL16A1, COL4A3,
COL4A5, COL9A2, COLGALT2, COTL1, COXFA4L2, CST3, CUX1, CX3CR1, CXCL2, CXCL8, CXCL9, CYBB, DDAH1, DDIT4, DENND1B, DIO1, DST, EEF1A2, EGFL6, EIF1AY, EPB41L3, EPB41L4B, ETS1, EXOC3, FADS1,
FADS3, FAHD2A, FBP1, FDXR, FTH1, G0S2, GALC, GALNT12, GDF15, GOLGA8A, GRAMD1B, GRB10, GRIA2, GSDME, GSPT2, GSTK1, GSTT1, GTPBP8, GUSB, HCK, HDAC9, HGD, HMGCS1, HMGN3, HMOX1,
HOOK2, HSPA2, HSPA6, ICAM1, IDO1, IER5, IGF2BP3, IGFBP4, IGSF1, IKBKE, IL17RB, INHBB, IRS2, ISG20, ITFG1, ITGB4, KANK1, KAZN, KCNJ16, KCNK3, KDM5D, KRT15, KRT17, KRT7, KRT81,
KYNU, LAP3, LGALS2, LIMCH1, LRP2, LTBP3, LXN, MAFB, MAN2C1, MAP3K5, MAP7, MET, MICALL1, MITF, MLPH, MRPS2, MTCL1, MUC5B, NACC2, NAV2, NDRG1, NEFH, NRCAM, NRXN2, NTRK2,
NUAK1, NUPR1, OFD1, OLFM1, OPN3, OSBPL10, P3H2, PAN2, PAPSS2, PARP12, PCCB, PCDH9, PDE8B, PFKL, PLK2, PLXNA1, PLXNB2, PODXL, PON2, PPDPF, PPFIBP2, PSAP, PTN, PTP4A3, PVALB,
PVR, PYGL, RAB29, RABEP2, RASSF2, RCN1, RELB, REPIN1, RGCC, RGS13, RHOF, RIN2, RND3, RPS4Y1, RSL1D1, RTN1, SAMD4A, SCGB1D2, SEL1L3, SFRP4, SGK1, SH2B2, SHMT2, SHTN1, SLC2A1,
SLC38A1, SLC3A2, SLC6A8, SLC7A1, SLC7A11, SLC7A5, SORBS2, SORD, SPDEF, SPINT2, SPR, SRSF6, STC2, STEAP3, STIMATE, STS, SULT1C2, TACC2, TCIRG1, TENM1, TFRC, TGM2, TIMM22, TIMP1, TMCC1,
TNFAIP2, TNIP1, TNNC1, TRAPPC2, TRIB3, TRIM2, TXNDC9, TYMP, UBAP2, UBE2G2, VAMP1, VASH1, VEGFA, VOPP1, ZMAT3, ZNF532, ZNF589, ZYX

Gene set: Cyclopentene
